# CYP3A4

Organism: Homo sapiens
Source: Harmonizome dataset LINCS L1000 CMAP CRISPR Knockout Consensus Signatures
Set type: gene perturbation
Association: gene-gene associations by differential expression of gene A following perturbation of gene B
Measurement: gene expression by L1000 assay

cytochrome P450, family 3, subfamily A, polypeptide 4. This gene encodes a member of the cytochrome P450 superfamily of enzymes. The cytochrome P450 proteins are monooxygenases that catalyze many reactions involved in drug metabolism and synthesis of cholesterol, steroids and other lipids. This protein localizes to the endoplasmic reticulum and its expression is induced by glucocorticoids and some pharmacological agents. This enzyme is involved in the metabolism of approximately half the drugs in use today, including acetaminophen, codeine, cyclosporin A, diazepam and erythromycin. The enzyme also metabolizes some steroids and carcinogens. This gene is part of a cluster of cytochrome P450 genes on chromosome 7q21.1. Previously another CYP3A gene, CYP3A3, was thought to exist; however, it is now thought that this sequence represents a transcript variant of CYP3A4. Alternatively spliced transcript variants encoding different isoforms have been identified. [provided by RefSeq, Feb 2011] (NCBI Entrez Gene Database, 1576)

Increased expression (250):
CSTA, HSPB1, S100A8, MT1X, KRT5, TACSTD2, PTGS2, SAT1, AQP1, MT1G, MGP, CRYBG1, ADIRF, MT2A, GPRC5A, S100A2, KRT14, TM4SF1, KRT6A, MT1H, MT1HL1, SLPI, MT1F, MT1E, ANXA1,
CAMK2N1, COG7, RARRES1, CADM1, CLU, GPM6B, STOM, CD9, SPRR1B, KRT17, VWF, AKR1C3, SPARCL1, PI3, KRT6B, ALCAM, A2M, FUCA1, MALL, ARHGEF3, RBM34, APOLD1, LAMP3, KYNU, THBD,
H2AC6, SPRR3, MXRA7, HERPUD1, CXCL13, S100A9, CETN2, FN1, GLUL, S100A7, TRIM22, FZD6, CX3CL1, TRIM29, ZFP36L2, NTRK2, CD59, GJA1, CTSB, MET, C1QB, KRT13, IFI27, CXADR, LAMC2,
CTSC, ISG20, NFIB, DRC9, RGS10, AREG, IL6ST, ASAP2, NEBL, ZBED2, RGCC, LXN, PERP, IGFBP5, LYZ, FAM107A, EFHC1, SH3YL1, SCNN1A, TPM2, TSC22D1, C1QA, KRT15, CLMN, KLHL24,
PLSCR1, BCL2A1, LIPT1, TAPBP, NRN1, ACKR1, COPS7A, STON1, RHOB, MRTFB, SPARC, NEDD9, SRGN, ABI1, GSTO1, PLCB1, CMAHP, C1RL, C3, PALLD, CCN2, AQP3, RGS1, ITGB4, HERC6,
SFRP1, CEL, PPL, BTG3, CLEC2B, CDKN1A, TM9SF3, CRIPT, VSIG4, PIGP, CHPT1, CTSS, TGFBR2, IQCK, H1-2, GCLC, FOXG1, CD93, DCUN1D1, ACP5, FGF13, IGFBP4, BIRC3, IL2RG, PEX2,
BID, ETHE1, SCGB1A1, SLC35A3, SMURF2, PLTP, TNFAIP3, EAPP, ERGIC3, SELE, EMP1, FGFBP1, MLF1, SIRT3, ELK3, SP100, GTF2H5, CLCA2, MYO1C, IL1B, MAL, ALDH1A1, PON2, GNPTAB, RMND1,
BMERB1, FABP5, GLUD1, DHRS3, TMEM106B, PFN2, KRT18, FEZ2, PLVAP, KCNN4, NME4, GLUD2, EFHD1, PHF11, MRPL40, DSTN, TGIF1, PKP1, MPZL2, BDH2, ADAMDEC1, JCHAIN, PITPNC1, HSBP1, UAP1,
MTIF2, TRIM16, PDCD4, CD96, PEX11B, EFEMP1, CAV2, AHR, CD44, FAM162A, BBOX1, TBL1XR1, FCHSD2, PDE2A, VAMP5, VCAM1, MT1M, LAMA3, LTF, MMD, IFIT1, CLDN8, CCDC28A, UBFD1, GPR171,
EAF2, LPAR6, LMO3, ANOS1, GNAS, PDE8B, GIMAP6, PROM1, JAG1, ATG5, SDC4, YPEL5, ZNF185, SPP1, SLC15A2, TMEM50B, SPCS1, AMZ2, CEP57, RFNG, NAB1, SOX9, CFLAR, SCEL, TSPAN13

Decreased expression (249):
RTN2, ADO, CHAC1, EEF1A2, WASHC4, SCGB1D2, GAS1, TNNT1, SPINK1, SCGB2A1, TIMM22, PRDX2, PFKM, PDGFRA, LYN, HAL, DLK1, NFATC3, MYBPC2, LGR5, LGR4, TFF3, WT1, SCG5, PTP4A3,
CDH11, SCGB2A2, ACTC1, SFRP4, MB, CILP, LRRC15, TMEM158, NEFH, CGA, RHOBTB3, CALCA, PTN, GULP1, CKM, TBL1X, PLCXD1, FLNC, EPB41L3, TTN, TSPAN8, ADGRG2, LMNB2, STUB1, SLIT2,
FHOD3, KCNE4, TCN1, DNAJA3, ANXA6, TIMM17B, RXRA, HTR3A, REC8, RTN3, PXDN, FZD2, COL10A1, DCN, AZGP1, EIF3B, GNA11, TNNC2, CPS1, ACTA1, PDZK1IP1, CTH, TENM3, GSTT1, NAV3,
PEG3, CRISPLD2, TENT4A, BCHE, KLHL41, EGR2, COL3A1, YBX3, UBE2M, HSD17B2, MLPH, CDKN1C, MYL11, SHOX2, STX3, NID2, IGFBP1, SPON2, TXLNA, IRX5, BCAT2, MGLL, IRS2, MYL1, MMP1,
PDLIM5, SLC25A6, ACADVL, NES, TRIO, CRISP3, RET, ALDH1A2, CHST2, SHMT2, HS3ST1, TM7SF2, TK1, APLP1, TTC38, KCNN2, IMPA2, HOMER3, E2F2, EPHX2, APOA1, PAFAH1B1, DACT1, NVL, PDZK1,
SOX11, ZFPM2, UBE2S, EPHB3, SSBP2, NLGN4X, HNMT, TNNI1, PDLIM3, ITGA4, MBOAT7, SNHG14, GSE1, ABCC4, NREP, MYL2, ASNS, PRUNE2, MFAP2, ELANE, APOB, YARS1, CLC, S100A12, DACH1,
TARS1, KLF13, PSG5, DNMT3A, CLIP2, ASCL1, CAMK2B, PWWP3A, CCNL2, FEN1, ZWINT, RUFY3, ARID4A, FST, HSPB8, CSRP3, BIN1, CUX1, CDC20, PAWR, COL4A5, ACO2, SPRY2, PLK2, STS,
DDR2, CLCN4, GAS2, SPRY4, NCAM1, CHFR, COL16A1, PTPRE, CAMKK2, PCDH9, COL5A1, STK26, COX8A, SLC17A6, CDA, DNAJB6, CD1E, NXF3, LAT2, CBS, PDZD8, CREB1, ZNF91, ETS2, EGR3,
TUBB2B, ABCA2, SHISAL1, CKAP4, CREB3L1, CLEC11A, PTP4A2, SGCD, CD22, FA2H, ANKRD11, DEGS1, ENPP1, MBL2, CERK, CNTNAP2, ANK2, COL4A3, KLC2, PDPK1, DENND2A, RECK, DNMT1, H2AX, FADS1,
NQO2, PXMP2, MYRF, DSC1, P3H2, SLN, PPP1CC, ZBED1, DGKZ, AP1M2, MEST, FNBP1, GLS, CCDC28B, NIT1, C4BPB, LYPD1, SERPINF1, HEPH, ETFB, ADAP1, SMPX, MINDY1, TMSB15A

Link: https://ncbi.nlm.nih.gov/gene/1576
